Organism: Homo sapiens
Source: Harmonizome dataset LINCS L1000 CMAP CRISPR Knockout Consensus Signatures
Set type: gene perturbation
Association: gene-gene associations by differential expression of gene A following perturbation of gene B
Measurement: gene expression by L1000 assay

Increased expression (250):
RTN2, SERPINF1, GAS1, PLAT, DCN, CRABP2, FBLN1, LEF1, TIMP3, EMP1, TM4SF1, SPON1, NID1, CFB, PEG10, SPRY1, ASS1, SST, CLIC5, ARHGDIB, C1R, CYP4B1, ASPN, CASP10, CLEC2B,
MECOM, COL14A1, MFAP4, SFRP4, TRIB2, HSPB8, AQP3, NEFH, LAMA4, CHRDL1, TPD52, MMP10, CXCL14, ST6GALNAC5, LYPD1, MFAP5, BEX3, TNFSF10, C1S, WT1, TMEM100, ST6GAL1, PCSK1, ADGRG2, CNN3,
ADH1B, NLGN4X, MMP2, PDGFD, PBK, TSPAN8, PIGB, ARHGEF3, LPAR6, OLFML2A, LUM, PELI1, TGFBR3, CXCL1, CDKN1B, STON1, RHOBTB3, PLA2G2A, ARG2, CDC42EP3, EPHA3, ADGRL2, JCHAIN, TNS1, RAPGEF5,
EDNRB, SORBS1, IGFBP2, MEOX2, SPARCL1, CP, UCHL1, ZEB1, MPPED2, AEBP1, CHGB, PTGIS, NSG1, NR2F2, HOXD1, NPTX2, CDC42, PDLIM3, CXCL6, HEATR1, TNFRSF21, NDN, XPO7, CTSK, SELENBP1,
ABCA8, OLFM1, IFI44, SERINC5, IFI16, LCP1, CCN2, RNASE1, SCNN1A, SKIC8, FABP4, CPM, ZNF217, LHFPL6, NES, PCSK5, PLEKHA5, MXRA5, DES, CDC42EP4, ACP5, SERPING1, DPYSL3, FMOD, SUPV3L1,
FRZB, RUNX3, ITGA6, RGS5, PFKM, CD93, SIX1, SVIL, SPOCK2, CALCA, EPB41L3, MTUS1, CMAS, LAPTM4B, TSPAN12, FCGR2A, CILP, IFI44L, HLA-DRA, TCEAL9, PTGER4, IFIT1, GAL, PLN, PALMD,
CHST1, DEPTOR, FCGBP, TPPP3, MRPS28, TMOD3, CAV1, PSMD10, PDZD2, EMP2, EMC2, DACH1, RXYLT1, ISLR, CDH11, AGTR1, BCAT2, SCD, PMP22, TXNDC9, LGALS13, MGP, TAF9B, FBLN5, TFAP2C,
DHCR24, RGCC, TRIM2, TGFBI, ZNF106, CELF2, SOX11, KLK11, NDNF, HSD17B6, LGALS3BP, GLCE, PRUNE2, STMN2, C1QB, MX1, SLIT2, GLT8D2, TCF21, PDGFRA, GATM, KCTD12, ALDH1A3, EIF4G1, PPP1CC,
LYPLA1, KLHL41, TMSB15A, ANOS1, ANGPTL2, CCL2, PXDN, RASL12, KCNK3, TAGLN, PLAU, DIXDC1, NREP, RTN1, PDGFRL, SLC25A32, COX7A1, DCHS1, B3GNT2, TNNT1, ALDH1A2, TCF12, AOPEP, PYROXD1, CSGALNACT1,
RET, THBS4, C1QA, ITGA4, SSPN, MLLT11, BST2, NXN, IFITM1, TNFAIP2, SYT1, SDC2, KRT13, IRS2, LTB, NAA15, METAP2, SYNM, RTF1, NINJ2, OXA1L, SLCO3A1, SEMA3C, MSLN, HNRNPA0

Decreased expression (250):
S100P, SERPINA1, S100A8, CST7, DSP, RPS27L, CST3, DMTF1, MAP7, MFAP3L, FUCA1, ALCAM, CLIC3, GALNT11, TFF1, HAL, FTH1, PLOD2, LTF, EIF5A, PPBP, GAPDH, SLC5A6, DHDDS, DYNLRB1,
PERP, PYGB, S100A9, RCAN1, SCAND1, KCNJ16, CSTA, NDUFB2, MPO, AREG, MICAL2, FAM162A, RNASE2, PCNA, ZNF160, MUC5AC, NDUFA3, ADM, ELANE, S100A12, TIMP1, STC2, GPX4, EREG, CYFIP2,
COG7, NPIPB3, AZU1, F5, ATOX1, CDKN1A, IER5, SAT1, VEGFC, APMAP, RALY, CYP27B1, CSTB, GPR137B, CPNE1, SPINK2, CALML5, VNN1, NEBL, HOMER3, HNRNPL, RAB25, BCL2A1, CTSG, ZNHIT1,
CXCL9, LYZ, ZNF721, KCNJ15, SALL1, PASK, TNFRSF10B, AHCY, COBL, ANXA10, FBXW12, RNASE3, PF4, GSS, ATP8B1, ZNF91, BCL2L1, SNRPG, CLCN7, MEF2C, CYBA, CDK2AP2, NRGN, NT5E, DGKZ,
NQO1, CA12, MINK1, OFD1, HMGCS2, LGALS2, SDC4, GCH1, ENTPD6, TXNIP, QSOX1, TSPO, HDDC2, SRC, PADI2, CIAO3, HBD, TSPAN5, GINS1, PFKL, SERPINB5, RRBP1, MT3, BATF, ATP5MF,
ENO1, MRPL23, VEGFA, RPL36, DKK1, TCIRG1, PTPRCAP, NSFL1C, CLC, ATP6V1F, HGS, RNF128, CGGBP1, CRLF1, ZBTB38, TAP1, MS4A1, MYBL2, GRK2, CD200, GM2A, GLDC, NDUFB1, TIMM9, HILPDA,
ARHGDIA, FBN2, IFT25, STX8, DIP2A, EIF6, CKS2, ITPA, ARPC4, SKAP2, PPIF, DDAH1, TESC, GLYAT, H2AX, ATP6V0E2, LTBP1, EFHD2, ADCY1, KRT16, TNIP1, SLC67A1, PKP1, HGD, MMP9,
DYNLL1, SLC1A1, ELF5, NT5DC2, MTCL1, GALNT10, GSTO1, HEBP2, CTNNBL1, ARHGAP22, IRF5, DHCR7, CNOT4, RPS5, CHST2, HAMP, CYBB, AKR7A3, F3, BHMT, HMGA1, BCL11A, GBA3, CXCL13, DLX5,
ERGIC3, PLA2G2D, SATB2, PRG2, BUD31, PDE8B, NDUFS8, NPRL2, STXBP2, ANKMY2, COMT, UGT2B28, COCH, RPS26, TMEM260, CUTA, POMZP3, TSPAN4, AKR1C2, PRR11, MBOAT7, HLA-DOB, BLNK, MAGEA3, CCL19,
ZNF580, CCNE1, HLA-A, KIF3B, CTNNB1, ITGA2B, CHPF2, LYN, ATG3, SLC17A3, SLC25A14, NADSYN1, ZDHHC14, DDB2, TG, PTPN18, AKR1C1, MZT2A, ASB13, KLF2, TFF2, GMDS, ZMAT3, XBP1, SCD5

Gene list: CERT1
ceramide transporter 1 (NCBI Entrez Gene Database, 10087)
Link: https://ncbi.nlm.nih.gov/gene/10087
